# BRD-A68930007_-666_HEPG2_6.0_h_10.0_um

Organism: Homo sapiens
Source: Harmonizome dataset LINCS L1000 CMAP Signatures of Differentially Expressed Genes for Small Molecules
Set type: small molecule perturbation
Association: gene-small molecule associations by differential expression of gene following small molecule perturbation
Measurement: gene expression by L1000 assay

Increased expression (91):
1060P11.3, TXNL4B, KCNJ15, IRS2, FOXJ3, TFPI, DKK1, BACE2, PDLIM5, ARID4B, EFNA1, HERPUD1, HHEX, ACSL1, LTF, CXADR, MAP1LC3B, SALL1, PDE4D, ADGRG6, SLC25A36, APOD, CD55, SOD2, S100P,
FOS, PACSIN3, PLAGL1, GABPB1, CHIC2, CXCL8, FGF13, SCGB2A2, AREG, TBC1D4, RUBCNL, CSRP2, WWC2, DUSP1, TMEM123, STOM, SAT1, NFAT5, GRB14, MAOA, ICAM1, CCN1, PAWR, RLF, EGR1,
ATF1, ABAT, SCAF11, PUF60, CCN2, MAP3K4, TNFSF10, CPS1, FABP7, QKI, CXCL1, SFRP1, SDC2, H1-0, SLC47A1, FNDC3B, MBNL1, SYNE2, MAFF, PHACTR2, ANXA3, PER1, FOXO3, ATP1B1, KYNU,
LEF1, PLOD2, DUSP6, VLDLR, CYLD, MGP, GADD45A, ZBTB38, FGG, RAPGEF2, IER3, ENC1, H4C3, TGFBI, CLC, PPP1R2

Decreased expression (58):
- CD248 (CD248 molecule)
- MAT2A (methionine adenosyltransferase 2A)
- ANXA4 (annexin A4)
- PPA1 (inorganic pyrophosphatase 1)
- CTSK (cathepsin K)
- STEAP3 (STEAP3 metalloreductase)
- LPAR1 (lysophosphatidic acid receptor 1)
- GSPT2 (G1 to S phase transition 2)
- FABP5 (fatty acid binding protein 5)
- PRUNE2 (prune homolog 2 with BCH domain)
- PTGS1 (prostaglandin-endoperoxide synthase 1)
- MFAP4 (microfibril associated protein 4)
- HSPA8 (heat shock protein family A (Hsp70) member 8)
- ADA (adenosine deaminase)
- IGHM (immunoglobulin heavy constant mu)
- ZNF395 (zinc finger protein 395)
- HSPA6 (heat shock protein family A (Hsp70) member 6)
- EIF5 (eukaryotic translation initiation factor 5)
- SULF1 (sulfatase 1)
- CXCL12 (C-X-C motif chemokine ligand 12)
- ZIC1 (Zic family zinc finger 1)
- MAPT (microtubule associated protein tau)
- SYNE3 (spectrin repeat containing nuclear envelope family member 3)
- LRRC15 (leucine rich repeat containing 15)
- DNAJB1 (DnaJ heat shock protein family (Hsp40) member B1)
- LINC00342 (long independently transcribed non-coding RNA 342)
- CCNF (cyclin F)
- STK39 (serine/threonine kinase 39)
- IGKV1-5 (immunoglobulin kappa variable 1-5)
- COL6A1 (collagen type VI alpha 1 chain)
- DCN (decorin)
- IGKV4-1 (immunoglobulin kappa variable 4-1)
- CALM1 (calmodulin 1)
- HSPA1A (heat shock protein family A (Hsp70) member 1A)
- NIBAN1 (niban apoptosis regulator 1)
- SNX7 (sorting nexin 7)
- C6orf62 (chromosome 6 open reading frame 62)
- CLTC (clathrin heavy chain)
- LGALS3 (galectin 3)
- MME (membrane metalloendopeptidase)
- KCTD12 (potassium channel tetramerization domain containing 12)
- COL8A2 (collagen type VIII alpha 2 chain)
- JCHAIN (joining chain of multimeric IgA and IgM)
- MAB21L1 (mab-21 like 1)
- FXYD6 (FXYD domain containing ion transport regulator 6)
- FUT8 (fucosyltransferase 8)
- PPP1R3C (protein phosphatase 1 regulatory subunit 3C)
- IGKC (immunoglobulin kappa constant)
- STS (steroid sulfatase)
- ITGB1BP1 (integrin subunit beta 1 binding protein 1)
- TOB1 (transducer of ERBB2, 1)
- BEX3 (brain expressed X-linked 3)
- COL3A1 (collagen type III alpha 1 chain)
- HPGD (15-hydroxyprostaglandin dehydrogenase)
- ELN (elastin)
- GAS1 (growth arrest specific 1)
- RRS1 (regulator of ribosome synthesis 1)
- CDC25B (cell division cycle 25B)
